SEC24C
Homo sapiens, Harmonizome dataset CM4AI KOLF21J CRISPRi Gene Perturbation Atlas

SEC24 family member C. The protein encoded by this gene is a member of the SEC24 subfamily of the SEC23/SEC24 family, which is involved in vesicle trafficking. The encoded protein has similarity to yeast Sec24p component of COPII. COPII is the coat protein complex responsible for vesicle budding from the ER. The product of this gene may play a role in shaping the vesicle, as well as in cargo selection and concentration. Alternatively spliced transcript variants encoding the same protein have been identified. [provided by RefSeq, Jul 2008] (NCBI Entrez Gene Database, 9632)

Set type: gene perturbation
Association: gene-gene perturbation associations by differential expression of gene A following perturbation of gene B
Measurement: gene expression by RNA-seq

Increased expression (230):
COL19A1, RRAD, IL5RA, NME5, LMO1, PAX7, C6orf58, DMRTC1B, CEP295NL, NEU4, MUC1, MUC6, TMPRSS11D, PLEKHG7, ENPP6, LY86, RXFP2, LIPN, SCN2B, HEATR9, PRELP, KCNRG, OTUD6A, GADL1, CORO6,
GALR2, CPLX4, HMX1, ABCA4, PNLDC1, FGF6, SCIN, ZC2HC1B, CYP26A1, LBX2, RPL3L, LCN12, KCNE1, CRX, C8orf74, LRRIQ4, DLK1, NAA11, CRYGC, R3HDML, ACR, CSNK2A2IP, OPRM1, SPI1, HTRA4,
STX11, VSIG8, HTR3C, HTR3E, ABCA9, GATA2, GBP6, HAO2, SPMIP9, CPNE8-AS1, CTXND1, FYB2, ITPRID1, RTL5, AJM1, GPRASP3, ODAD1, UGT2A1, GDF6, TAS1R1, TNFRSF19, ITK, DEFB1, TUBA3D, ARL5C,
RHOXF2, PCDHA7, ATP13A4, ERAS, CD79A, CATSPER3, PGA5, CELA2A, EXOC3L1, PLEKHD1, MYH13, CXCL16, CXCL14, TMEM236, SLC22A25, MEP1A, DCAF12L2, ANKRD63, NOX1, RTBDN, PLET1, TRADD, PKDREJ, SERINC4, C11orf16,
SLC6A12, CXCR5, GRK7, ALAS2, AKNAD1, SLC25A52, APOD, CCL25, ERICH6, NOG, CEBPE, MAMDC4, APOC3, MRAP, RSPH10B, TYR, GPR146, SERPINB3, CXorf58, EOMES, BTG4, SLC36A2, VMO1, UPK1A, DCT,
PENK, ZCCHC12, IL17REL, FBXO40, TRHR, UTS2B, CRYBA1, B4GALNT2, NR5A1, TMEM31, GSDMA, SCGB1A1, C9orf57, LRRC74A, ZMYND10, ACKR1, TBC1D28, PTGDR, ANKRD62, KMO, TCN1, CARD9, NUTM2B, HTR4, SLC44A4,
GRAPL, GALNT15, APOL1, PFN4, CMTM5, SMYD1, PIK3R6, ANGPTL3, HPCAL4, AFP, SEC22C, CCR5AS, TRIM39, ORC2, ACSL6, CRHR1, ECE2, NPIPA2, KLK14, ZNF582, RPS12, RPS17, ARHGAP33, TMEM87B, TOB1,
LEPROTL1, MRPS33, TFIP11, CLIP2, FOXB1, NPY, TPO, SPIDR, CLYBL, CCDC61, FARS2, RITA1, LMNB2, MLIP, ROBO1, NKD2, APCDD1, ADCY10, IL1R1, LRRC63, PRKAR2B, FPR3, LRRC32, RABAC1, AQP5,
TRPC4, MT1F, EIF4A1, RING1, IFT81, GART, PRKAR1A, MYO10, REPS1, APOLTP, TBCC, APOE, PSENEN, TGFBR3L, ZNF232, SERAC1, CCNP, PIGU, FLT4, LRP2BP, ERCC8, ZNF655, ZNF251, GRM3, GAPVD1,
AKR7A2, B4GALT4, ZNF284, RPL35, PCLO

Decreased expression (114):
BAIAP2L2, CLSTN2, RPH3A, SYNPO2L, KCNJ11, BRF2, IL4I1, GDPGP1, SYT13, GFRA3, SPTBN5, TICAM1, VIT, TGM1, DNAH1, GGN, CA7, ARHGEF15, BRICD5, LYNX1, AIFM3, STK31, THEMIS, ST8SIA4, FRMD1,
SH3RF2, IRF9, SDS, ZPBP, SEL1L2, IFIT1B, ELFN2, KLB, VWF, CNGA4, SFRP4, NPIPB7, CATSPER4, TSGA10IP, SCRIB, RGS2, BCL2L13, HTR3A, PBXIP1, TICAM2, ASTN1, SAXO2, NFKBIL1, FBXO15, ERCC5,
PDE11A, BET1L, ITFG2, SF3B2, SLC35C1, REEP3, CIP2A, SBNO1, GALC, ZC3H10, PECR, REEP1, SVEP1, ZBTB41, LURAP1, SEC24C, GPX7, ZNG1A, BLOC1S1, MAPRE2, COL5A3, ZBTB12, RLN1, MYOZ1, FKBPL,
DRAM1, ZFP28, LYSMD2, NDNF, C8orf34, CORT, CNBD1, WNK2, ZNG1B, NICOL1, QRFPR, TMBIM4, ENAH, FAM228B, OSGEPL1, ACER2, C2CD4C, RAB27B, MDGA1, CDH12, MANEAL, ANKRD31, SOWAHD, TMEM154, SERPINI2,
SCD5, IL17C, FAH, TMEM68, RANBP10, PVR, NR2C1, ANKRD18B, MRPS5, KIF22, MRS2, EHBP1L1, ITGB3BP, FAM227B
